Organism: Homo sapiens
Source: Harmonizome dataset NIBR DRUG-seq U2OS MoA Box Gene Expression Profiles
Set type: drug perturbation
Association: gene-drug perturbation associations by differential expression of gene following drug perturbation
Measurement: gene expression by RNA-seq

Increased expression (9):
PFN1, SNU13, GNAS, C19orf33, FDFT1, KISS1, M6PR, MRPL52, FAU

Decreased expression (1):
DHRS2

Gene set: AB-23-UX23_10uM
Dose=10uM, 2-Hydroxy-5-[2-[[2-hydroxy-3-[4-[1-methyl-4-(trifluoromethyl)imidazol-2-yl]phenoxy]propyl]amino]ethoxy]benzamide, ADRB1 antagonist targeting ADRB1 (Novartis, 2685)
Link: https://pubchem.ncbi.nlm.nih.gov/compound/2685
